# CPC011 MCF7 24H-maprotiline hydrochloride-10.0

Organism: Homo sapiens
Source: Enrichr library LINCS L1000 Chem Pert
Set type: genes differentially expressed after treatment with a drug or compound
Resource: https://clue.io/

Up-regulated or higher (100):
- EIF3A (eukaryotic translation initiation factor 3 subunit A)
- CLCN4 (Cl-/H+ antiporter 4)
- OAT (ornithine aminotransferase)
- CTBP2 (C-terminal binding protein 2)
- EDEM3 (ER degradation enhancing alpha-mannosidase like protein 3)
- TRIO (trio Rho guanine nucleotide exchange factor)
- RREB1 (ras responsive element binding protein 1)
- APOE (apolipoprotein E)
- IL22RA1 (interleukin 22 receptor subunit alpha 1)
- CEBPD (CCAAT enhancer binding protein delta)
- RBMS1 (RNA binding motif single stranded interacting protein 1)
- DUSP22 (dual specificity phosphatase 22)
- GINS2 (GINS complex subunit 2)
- TRIM13 (tripartite motif containing 13)
- ABCA5 (ATP binding cassette subfamily A member 5)
- NBR1 (NBR1 autophagy cargo receptor)
- ATRAID (all-trans retinoic acid induced differentiation factor)
- PLEKHH3 (pleckstrin homology, MyTH4 and FERM domain containing H3)
- ADARB1 (adenosine deaminase RNA specific B1)
- ZC3H7B (zinc finger CCCH-type containing 7B)
- ADRA2A (adrenoceptor alpha 2A)
- MT1G (metallothionein 1G)
- CALM1 (calmodulin 1)
- EIF4E (eukaryotic translation initiation factor 4E)
- MFNG (MFNG O-fucosylpeptide 3-beta-N-acetylglucosaminyltransferase)
- PDE4DIP (phosphodiesterase 4D interacting protein)
- SMC3 (structural maintenance of chromosomes 3)
- HTR3A (5-hydroxytryptamine receptor 3A)
- CA3 (carbonic anhydrase 3)
- EI24 (EI24 autophagy associated transmembrane protein)
- APEH (acylaminoacyl-peptide hydrolase)
- MIA2 (MIA SH3 domain ER export factor 2)
- ATF4 (activating transcription factor 4)
- ADA (adenosine deaminase)
- CASP10 (caspase 10)
- IFNGR1 (interferon gamma receptor 1)
- IL21R (interleukin 21 receptor)
- CAPRIN1 (cell cycle associated protein 1)
- NPRL2 (NPR2 like, GATOR1 complex subunit)
- NOS2 (nitric oxide synthase 2)
- HACL2 (2-hydroxyacyl-CoA lyase 2)
- ADCY9 (adenylate cyclase 9)
- DDX31 (DEAD-box helicase 31)
- NRP2 (neuropilin 2)
- BHLHE40 (basic helix-loop-helix family member e40)
- OPRM1 (opioid receptor mu 1)
- CAV2 (caveolin 2)
- NCR3 (natural cytotoxicity triggering receptor 3)
- B4GALT7 (beta-1,4-galactosyltransferase 7)
- TCP11L1 (t-complex 11 like 1)
- ATP6V1E1 (ATPase H+ transporting V1 subunit E1)
- ADRA2B (adrenoceptor alpha 2B)
- PCDH1 (protocadherin 1)
- MAP2K2 (mitogen-activated protein kinase kinase 2)
- DR1 (down-regulator of transcription 1)
- INPP5D (inositol polyphosphate-5-phosphatase D)
- LAMB4 (laminin subunit beta 4)
- ARHGEF10 (Rho guanine nucleotide exchange factor 10)
- BPESC1 (blepharophimosis, epicanthus inversus and ptosis candidate 1)
- COX7A2 (cytochrome c oxidase subunit 7A2)
- DHRS7 (dehydrogenase/reductase 7)
- PPIA (peptidylprolyl isomerase A)
- MTMR1 (myotubularin related protein 1)
- CDKN1B (cyclin dependent kinase inhibitor 1B)
- SLC26A1 (solute carrier family 26 member 1)
- PTPRO (protein tyrosine phosphatase receptor type O)
- ID4 (inhibitor of DNA binding 4)
- NSUN6 (NOP2/Sun RNA methyltransferase 6)
- AKR1C1 (aldo-keto reductase family 1 member C1)
- RAB11FIP2 (RAB11 family interacting protein 2)
- CASP6 (caspase 6)
- GNAI3 (G protein subunit alpha i3)
- AGFG2 (ArfGAP with FG repeats 2)
- OAZ2 (ornithine decarboxylase antizyme 2)
- CLU (clusterin)
- DNAL4 (dynein axonemal light chain 4)
- EDA (ectodysplasin A)
- ISYNA1 (inositol-3-phosphate synthase 1)
- ENSA (endosulfine alpha)
- MTMR7 (myotubularin related protein 7)
- CPNE6 (copine 6)
- ASCL1 (achaete-scute family bHLH transcription factor 1)
- CASKIN2 (CASK interacting protein 2)
- COL4A3 (collagen type IV alpha 3 chain)
- BMP15 (bone morphogenetic protein 15)
- ATP2B1 (ATPase plasma membrane Ca2+ transporting 1)
- GULP1 (GULP PTB domain containing engulfment adaptor 1)
- MEIS3P1 (Meis homeobox 3 pseudogene 1)
- TCFL5 (transcription factor like 5)
- CEP68 (centrosomal protein 68)
- CD40 (CD40 molecule)
- EIF5A (eukaryotic translation initiation factor 5A)
- ATP6V0E1 (ATPase H+ transporting V0 subunit e1)
- PPFIBP2 (PPFIB scaffold protein 2)
- BIRC5 (baculoviral IAP repeat containing 5)
- GTF2F1 (general transcription factor IIF subunit 1)
- MBNL1 (muscleblind like splicing regulator 1)
- CNKSR1 (connector enhancer of kinase suppressor of Ras 1)
- COX7B (cytochrome c oxidase subunit 7B)
- ACO2 (aconitase 2)

Down-regulated or lower (106):
- ADGRE3 (adhesion G protein-coupled receptor E3)
- ZC2HC1C (zinc finger C2HC-type containing 1C)
- TIMM17B (translocase of inner mitochondrial membrane 17B)
- COL5A1 (collagen type V alpha 1 chain)
- GRN (granulin precursor)
- DEGS1 (delta 4-desaturase, sphingolipid 1)
- GPATCH3 (G-patch domain containing 3)
- CCDC15 (coiled-coil domain containing 15)
- ARHGDIB (Rho GDP dissociation inhibitor beta)
- GRK3 (G protein-coupled receptor kinase 3)
- COMMD8 (COMM domain containing 8)
- CDKL5 (cyclin dependent kinase like 5)
- ETF1 (eukaryotic translation termination factor 1)
- AMD1 (adenosylmethionine decarboxylase 1)
- H2BC5 (H2B clustered histone 5)
- APAF1 (apoptotic peptidase activating factor 1)
- LSR (lipolysis stimulated lipoprotein receptor)
- CCNC (cyclin C)
- ANKLE2 (ankyrin repeat and LEM domain containing 2)
- CRIPT (CXXC repeat containing interactor of PDZ3 domain)
- RECK (reversion inducing cysteine rich protein with kazal motifs)
- AGXT (alanine--glyoxylate aminotransferase)
- CDC14B (cell division cycle 14B)
- ANK2 (ankyrin 2)
- CD86 (CD86 molecule)
- COIL (coilin)
- MTCL1 (microtubule crosslinking factor 1)
- AP3S2 (adaptor related protein complex 3 subunit sigma 2)
- PIP4K2B (phosphatidylinositol-5-phosphate 4-kinase type 2 beta)
- CNIH1 (cornichon family member 1)
- ARMC8 (armadillo repeat containing 8)
- STAT5B (signal transducer and activator of transcription 5B)
- DOCK5 (dedicator of cytokinesis 5)
- GPAA1 (glycosylphosphatidylinositol anchor attachment 1)
- AMH (anti-Mullerian hormone)
- METRN (meteorin, glial cell differentiation regulator)
- ADM (adrenomedullin)
- CIAO3 (cytosolic iron-sulfur assembly component 3)
- BAD (BCL2 associated agonist of cell death)
- CES3 (carboxylesterase 3)
- KIFBP (kinesin family binding protein)
- FERMT2 (FERM domain containing kindlin 2)
- GUCY1A2 (guanylate cyclase 1 soluble subunit alpha 2)
- ATP6V1D (ATPase H+ transporting V1 subunit D)
- CNOT6 (CCR4-NOT transcription complex subunit 6)
- MYL9 (myosin light chain 9)
- DCAKD (dephospho-CoA kinase domain containing)
- SNCA (synuclein alpha)
- ACTB (actin beta)
- GFI1B (growth factor independent 1B transcriptional repressor)
- CD47 (CD47 molecule)
- ANKRD2 (ankyrin repeat domain 2)
- ANPEP (alanyl aminopeptidase, membrane)
- CDC42EP4 (CDC42 effector protein 4)
- IPO13 (importin 13)
- GPLD1 (glycosylphosphatidylinositol specific phospholipase D1)
- CACNG2 (calcium voltage-gated channel auxiliary subunit gamma 2)
- CD7 (CD7 molecule)
- MACF1 (microtubule actin crosslinking factor 1)
- ATP9A (ATPase phospholipid transporting 9A)
- ATP2A3 (ATPase sarcoplasmic/endoplasmic reticulum Ca2+ transporting 3)
- B3GAT3 (beta-1,3-glucuronyltransferase 3)
- ADGRE5 (adhesion G protein-coupled receptor E5)
- ANKRD36BP2 (ankyrin repeat domain 36B pseudogene 2)
- AQP1 (aquaporin 1 (Colton blood group))
- FOLH1 (folate hydrolase 1)
- TFDP1 (transcription factor Dp-1)
- ADCY1 (adenylate cyclase 1)
- BCAR3 (BCAR3 adaptor protein, NSP family member)
- ANKHD1 (ankyrin repeat and KH domain containing 1)
- ZNF862 (zinc finger protein 862)
- EAF2 (ELL associated factor 2)
- IGHM (immunoglobulin heavy constant mu)
- FYN (FYN proto-oncogene, Src family tyrosine kinase)
- CRYBB1 (crystallin beta B1)
- GNB3 (G protein subunit beta 3)
- PPP1R14B (protein phosphatase 1 regulatory inhibitor subunit 14B)
- ARID4B (AT-rich interaction domain 4B)
- GATA3 (GATA binding protein 3)
- ASAH1 (N-acylsphingosine amidohydrolase 1)
- PTPN21 (protein tyrosine phosphatase non-receptor type 21)
- ACTR5 (actin related protein 5)
- CHIC2 (cysteine rich hydrophobic domain 2)
- ADAM5 (ADAM metallopeptidase domain 5 (pseudogene))
- PSME2 (proteasome activator subunit 2)
- ATP5MJ (ATP synthase membrane subunit j)
- EIF4EBP1 (eukaryotic translation initiation factor 4E binding protein 1)
- SATB1 (SATB homeobox 1)
- CNTLN (centlein)
- JMJD6 (jumonji domain containing 6, arginine demethylase and lysine hydroxylase)
- GABRG2 (gamma-aminobutyric acid type A receptor subunit gamma2)
- DAXX (death domain associated protein)
- PAFAH1B3 (platelet activating factor acetylhydrolase 1b catalytic subunit 3)
- ALDH4A1 (aldehyde dehydrogenase 4 family member A1)
- DUSP3 (dual specificity phosphatase 3)
- COA1 (cytochrome c oxidase assembly factor 1)
- CENPA (centromere protein A)
- RTL10 (retrotransposon Gag like 10)
- C2CD2 (C2 calcium dependent domain containing 2)
- GNPAT (glyceronephosphate O-acyltransferase)
- CLTCL1 (clathrin heavy chain like 1)
- ATXN2 (ataxin 2)
- CDC16 (cell division cycle 16)
- CROCC (ciliary rootlet coiled-coil, rootletin)
- FRAT2 (FRAT regulator of Wnt signaling pathway 2)
- ANXA5 (annexin A5)
